LJP006 LNCAP 3H-CGP-60474-0.12
Homo sapiens, Enrichr library LINCS L1000 Chem Pert

Set type: genes differentially expressed after treatment with a drug or compound
Resource: https://clue.io/

Up-regulated or higher (55):
- ALCAM (activated leukocyte cell adhesion molecule)
- ALDH1A3 (aldehyde dehydrogenase 1 family member A3)
- ANXA5 (annexin A5)
- ATP2B1 (ATPase plasma membrane Ca2+ transporting 1)
- BAG6 (BAG cochaperone 6)
- CAST (calpastatin)
- CFD (complement factor D)
- COCH (cochlin)
- COL6A3 (collagen type VI alpha 3 chain)
- CSRP2 (cysteine and glycine rich protein 2)
- DES (desmin)
- DST (dystonin)
- E2F2 (E2F transcription factor 2)
- EIF2S3 (eukaryotic translation initiation factor 2 subunit gamma)
- EIF5A (eukaryotic translation initiation factor 5A)
- EMP3 (epithelial membrane protein 3 (MAM blood group))
- FABP4 (fatty acid binding protein 4)
- FHL1 (four and a half LIM domains 1)
- FLNA (filamin A)
- FOXF1 (forkhead box F1)
- GNG12 (G protein subunit gamma 12)
- GPM6A (glycoprotein M6A)
- HBB (hemoglobin subunit beta)
- HLA-DPB1 (major histocompatibility complex, class II, DP beta 1)
- IFI6 (interferon alpha inducible protein 6)
- IGFBP5 (insulin like growth factor binding protein 5)
- ITPRID2 (ITPR interacting domain containing 2)
- KIF14 (kinesin family member 14)
- KMO (kynurenine 3-monooxygenase)
- LTA4H (leukotriene A4 hydrolase)
- LTBP1 (latent transforming growth factor beta binding protein 1)
- MAP1B (microtubule associated protein 1B)
- MGLL (monoglyceride lipase)
- MPP1 (MAGUK p55 scaffold protein 1)
- MYL6B (myosin light chain 6B)
- NMI (N-myc and STAT interactor)
- NMU (neuromedin U)
- NTS (neurotensin)
- PAM (peptidylglycine alpha-amidating monooxygenase)
- PAPSS2 (3'-phosphoadenosine 5'-phosphosulfate synthase 2)
- PFKM (phosphofructokinase, muscle)
- PLAT (plasminogen activator, tissue type)
- PRKACB (protein kinase cAMP-activated catalytic subunit beta)
- PRKCH (protein kinase C eta)
- PTPN11 (protein tyrosine phosphatase non-receptor type 11)
- RBP1 (retinol binding protein 1)
- ROBO1 (roundabout guidance receptor 1)
- SERPINE2 (serpin family E member 2)
- SORBS1 (sorbin and SH3 domain containing 1)
- SRPX (sushi repeat containing protein X-linked)
- SYNM (synemin)
- TPM2 (tropomyosin 2)
- TSPAN13 (tetraspanin 13)
- TUBB2A (tubulin beta 2A class IIa)
- UCHL1 (ubiquitin C-terminal hydrolase L1)

Down-regulated or lower (186):
ADM, ADO, ADRB2, AMOTL2, ARL4C, ASS1, ATF3, ATP1B1, AURKA, BAG3, BAG5, BAMBI, BASP1, BCL10, BCL6, BCOR, BHLHE40, BHLHE41, BMP2, BTG1, BTG2, CCNE1, CCNE2, CCNF, CCNG2,
CD24, CDC25A, CDC42EP4, CDCA4, CDK5R1, CDKN1B, CDKN2AIP, CEBPB, CEBPD, CEBPG, CHAC1, CHIC2, CITED2, CKS2, CLP1, CXCL13, CXCL14, DDIT3, DDIT4, DDX28, DDX39A, DKK1, DNAJB1, DNAJB9, DUSP10,
DUSP2, DUSP5, DYRK2, EED, EFNA1, EIF5, FASTKD5, FBXL14, FBXO5, FEM1B, FZD5, GADD45A, GATA2, GATA3, GEMIN4, GSPT2, GTF2B, HERPUD1, HES1, HILPDA, HMOX1, HSPA6, ID1, ID2, IER2,
IER5, IFRD1, IGF1R, ING3, IP6K2, IRF1, IRS2, JAG1, JMJD6, JUN, JUNB, JUND, KAZN, KBTBD2, KLF10, KLF4, KLF5, KLHL21, KLHL9, KLK10, LCMT2, LOC100505650, MAD2L1BP, MAFB, MAFF,
MAPK6, MAT2A, MCL1, MED17, MIS12, MSL2, MTF2, MYB, MYC, NCK1, NET1, NFIL3, NFKBIA, NGDN, NR2F6, NRIP1, NUP98, NXT1, PCF11, PEG10, PEG3, PER2, PLAGL2, PLK1, PMAIP1,
POLR1C, PRDM2, PTGER4, RAP2B, RBM15, RBM7, RNF19B, RPL37A, RPP38, RRS1, RYBP, SCGB1D2, SCGB2A1, SERPINE1, SERTAD2, SERTAD3, SGK1, SIAH1, SIK1, SLC19A2, SLC20A1, SLC30A1, SLC38A2, SMAD7, SNAI2,
SOX4, SPP1, SUV39H1, TBCC, TBPL1, TBX3, TCIM, TFAP2A, TFAP2C, TGIF1, TICAM1, TIPARP, TMEM70, TNFAIP3, TOB1, TOB2, TRIM36, TSC22D2, TUFT1, TXNIP, UGCG, USP1, VEGFA, WEE1, XBP1,
ZBTB10, ZBTB11, ZBTB18, ZC3H12A, ZCCHC2, ZCCHC8, ZFP36L2, ZNF14, ZNF217, ZNF232, ZNF274
